Organism: Homo sapiens
Source: Enrichr library LINCS L1000 CRISPR KO Consensus Sigs
Set type: genes differentially expressed after knockdown, knockout, mutation or overexpression of the named gene
Resource: https://maayanlab.cloud/sigcom-lincs/#/Download

Up-regulated or higher (239):
RELB, SNAP23, SWAP70, FKBP11, TG, EGR1, SLC7A1, TIPARP, LYZ, XBP1, BHLHE41, TCIM, RSAD2, SORBS2, MICAL2, HBB, TAC1, PLEKHM1, OPHN1, NFU1, COL1A2, IFT20, RABGAP1L, GLRX, PICALM,
HSPA6, MRPS30, MX1, MID1IP1, IL1RN, DCLK1, TMEM140, DENND2D, SMURF2, CD55, CACNA1A, TOM1L1, SLC1A1, IFI6, DYNLT3, EPHA4, ERG, HTATIP2, LY96, MDM2, LAT2, FXYD3, CHST15, INHBA, LAMC2,
BAZ2B, DCT, SST, XAF1, DDIT4, S100A6, CHAC1, GREM1, NPY1R, TSPAN1, PSMB8, CRYAB, ADAMTS1, LTF, CSRP1, MT1G, ASNS, SSR3, CDKN1A, ISG15, SLC4A4, PLK2, GULP1, NMI, SPP1,
PPP1R15A, TGFA, NPAS3, IL1R2, IFI44L, NNMT, PROS1, AMDHD2, CEMIP, GCLM, ATF4, TMEM176B, TRIP6, UPP1, TRIM22, TFF3, CDK5RAP3, KDELR3, TNFRSF12A, CCDC90B, ZHX2, IFI27, FKBP1B, HLA-B, ARF3,
LUM, HSPH1, PLA1A, CTBP2, THBS2, LEF1, FMOD, DEPP1, ARHGAP29, ARHGEF2, SLC30A1, PYCARD, PLEKHB1, PGGHG, PMEPA1, ITSN2, MAP3K7CL, FIS1, MCUR1, PPP3R1, CNOT4, S100A14, RAP1GAP, MET, VAT1,
FRY, CTNNB1, RFTN1, IFIT1, SEL1L3, RBM34, IFIT3, MAP1LC3B, TP53BP2, RPS27L, RAMP1, ATF3, OAS3, KLF2, MKNK2, POSTN, TGFBI, OAS2, AKAP12, IRF7, RCAN1, TNFAIP6, SERPINA3, CRELD2, SQSTM1,
PCK2, PLEKHA5, NFE2, SLC7A11, PARP8, IGF2R, F12, SLC67A1, EIF5A, CRIP1, POLD4, IER5, RAP1GAP2, PARP12, SAT1, OSTF1, ANKRD10, ARMCX3, CEP57, HERC6, ARMCX6, TRIB3, ASAH1, ALCAM, OAS1,
EFNB2, MBNL2, GADD45B, OGT, ZNF395, GSTK1, NT5E, ZMYM2, TCL1A, DDIT3, CXCL8, WDR45, TMEM176A, PHF11, TIMP1, FHL2, HMOX1, GDF15, HAL, GPX1, COL3A1, HOOK2, EIF2S3, BIRC2, ISG20,
BIRC3, TNFRSF11B, HLA-F, MYBPC1, BEX4, CHORDC1, STC2, RGS4, HNRNPL, BIK, CDH6, TMOD1, GADD45A, OSBPL8, SSPN, NPIPA1, TSC22D3, APOLD1, PMAIP1, KIAA0040, ITGAM, CANT1, CASP2, SDS, ETNK1,
ALOX5, HSPA1A, SERPINA1, FYN, ZBED2, MBOAT7, MT1F, SLC7A5, CAPN3, IFRD1, PHLDA2, LGALS3, CHIC2, YBX3

Down-regulated or lower (248):
TCF21, IFT52, VPS72, CKB, RNASE2, HSD11B2, RPN2, NETO2, EPHX1, HLA-DQA1, PLK1, CRYBG1, BNIP3, GABRE, KDM1A, CCNA2, LAPTM4B, KIF11, TMPO, CES1, ANGPTL2, TSPAN5, SFRP4, HPGD, SLC2A4RG,
GAS2, C1QA, MELK, IMPA2, BUB1, SFRP1, GZMK, DHCR24, SPRED2, CILP, CADPS2, ADH1B, SLC37A4, GSTA4, ELANE, GPD1L, UBE2C, DCUN1D4, DIDO1, AURKB, HJURP, EXPH5, NCAPD2, PSRC1, RNF144A,
CHEK1, CEACAM6, B4GALT5, MAST2, EMP2, DNASE1L3, IGSF3, PITX1, BAMBI, PTGER3, S100A2, MS4A3, NCAPD3, PTGER4, NCOA6, AURKA, RPS4Y1, TIMP3, AKR1B10, ARHGEF3, OGN, REEP1, SCML1, LIMCH1, SNRPB,
NPTX2, KLHL21, ZDHHC13, CTSC, PBX1, AOX1, GZMB, ZNF185, C1QB, GAPDH, NT5DC2, CCNF, NR2F2, CD14, SUPV3L1, TGM2, CPVL, MYH11, GPSM2, DPYD, AOC3, IDH2, CCL19, S100A9, MYBL2,
SRC, ADGRL2, COL18A1, PBX3, SLIT2, HOPX, GPX3, ISOC1, PXMP2, NEBL, CORO1A, NID1, RRM1, MEIS2, HACD3, RGS1, SQLE, SPRY2, DLGAP5, CDH11, P3H2, SEMA4D, OIP5, CDKN1B, DUSP2,
PLAC8, DEPDC1, ZW10, TCFL5, EMILIN1, MEIS1, NDNF, ICMT, NDRG2, CDC20, ORC1, EFEMP1, KANK2, NEK2, AUTS2, PLTP, C7, BTG3, CDCA3, SPC25, MEX3D, ELP1, CHRDL1, CD8A, BIRC5,
WT1, ALB, GPC3, PER3, FAM171A1, TRIP13, SELENOP, TSPAN6, DEFA4, SLC6A8, PROM1, CETN2, NHERF1, TK1, TOX3, MFAP4, SELL, SPDL1, IDI1, AK4, SPTSSA, CSE1L, EFNA5, KIF20A, IGF1,
VAV3, INAVA, HLF, LYVE1, TUBA4A, ENO1, EIF1AY, HOXB2, ID1, PRTN3, TPX2, KIFC1, COL4A5, CLC, S100A8, FGFR3, POGLUT2, EXT1, ENPP2, FLNA, CXCL13, ALAD, NDRG1, FABP4, GSTM3,
RHOBTB3, KIF4A, DPYSL3, ACVR1B, ANXA6, PEG3, CD69, GNAS, TOMM34, FGG, FBXO21, COL4A6, CLCA2, PFKL, RAD51C, GLO1, CRABP2, FHOD3, CTNNAL1, FASTKD5, FGFR4, F2R, DLK1, LMNB2, EPB41L4B,
SPART, FBXL7, SOWAHC, KDM5D, EFHD1, SRPX, SDC1, ST6GAL1, NEFH, NCAPG2, VSIG4, LGR4, EDNRA, KRT5, COL4A3, PHACTR2, CALML3, GAS1, CXCL9, MYO5C, RARRES2, NR2F1, SCPEP1

Gene list: NFS1
